# BE-73-KD75_10uM

Organism: Homo sapiens
Source: Harmonizome dataset NIBR DRUG-seq U2OS MoA Box Gene Expression Profiles
Set type: drug perturbation
Association: gene-drug perturbation associations by differential expression of gene following drug perturbation
Measurement: gene expression by RNA-seq

Dose=10uM, 6-[(7-Nitro-2,1,3-Benzoxadiazol-4-Yl)sulfanyl]hexan-1-Ol, Glutathione-S-Transferase P1 (GSTP1) Inhibitors targeting GSTM2, GSTP1 (Novartis, 9817686)

Increased expression (444):
UPP1 ATP6V0B SQSTM1 SLC3A2 FTL AKR1C2 ADRM1 BLVRB AKR1C1 TM4SF1 SPANXB1 PRDX1 NDRG1 MYEOV MT2A ZNRD2 HMGA1 YDJC TNFRSF12A SLC52A2 IMP4 RPP21 TIMP1 SPANXA1 PSMB2
ZFAND2A DYNLL2 LTBR AIFM2 GABARAPL1 EXOSC4 FTH1 ZNF593 TMEM208 IER3 SPANXN5 SDC4 MMP3 RNF145 AVPI1 HLA-E FOSL1 ATF4 FOSB MUC12 DERL1 ANKRD11 TMEM205 EEF1AKMT4 LETM2
MED10 CSNK1E SYPL1 BRD2 CXXC1 UFD1 PSMC4 TXNRD1 ETV4 RHOF TRMT61A MAFF PLEKHB2 GAST AUP1 WDR74 OSGIN1 COX19 SZRD1 FLYWCH1 CDK5RAP2 PLK3 OSBP2 C8orf33 PLPP2
ETNK2 GRB2 TNIP1 LY6K HBA2 PSMB7 UBALD2 PUF60 TMBIM1 CD44 PIM3 RHOC YKT6 MRTO4 B4GALNT1 MFSD2B SPHK1 PDRG1 SLC6A6 SPANXD RRP9 TRMU PSMD4 BAG1 PSMB3
WIPI2 SRRT MLLT11 PPP1R15A DUS3L SELENOM FASTKD4 SMAD3 SLC25A21 LSM10 SSR3 TMBIM6 MAFG SMAGP CD3D PHLDA2 GRWD1 MAP1LC3B2 PHC2 SSNA1 MEAK7 OXLD1 RBM42 MAP2K3 EMC3
TSPYL2 TRIB3 NOP16 LEPROTL1 SPANXA2 PPP3CA GCNT3 POLRMT ITGA5 COMMD5 TRIM27 MOGAT1 PSMD2 PSMB6 HMOX1 TNFRSF1A WDR45 UNKL NAT8 B4GALT5 MFSD12 OAZ1 ZNF316 GPR3 PLEC
ZNF749 DUSP5 IGFBP6 ATP6V0E1 MANBAL HSPA6 CDIPT SLC1A5 NECTIN2 SERP1 SLAMF9 MRPS34 PSCA MON1A CENPB SH3BGRL3 CARD19 RAB5IF ACTC1 TMEM167B ETV5 ANKRD39 FOXD1 SRXN1 ALG3
KIFC3 POLR2C WDR46 MSRB1 ELOVL1 FOXK1 SCAMP3 TRIM54 FAM241B SLC25A19 DLL3 OXTR MAFK NQO1 PLAUR NEDD4L PPY ZNF669 YRDC CDPF1 AEN TXNL4B SIKE1 EMG1 GRINA
LAMB3 ACOX2 AAK1 LRFN4 TEAD4 CTSD GCNT2 EPHA2 STARD3 TRAPPC3 IFRD2 EML2 HSPB8 ELOA ISG15 PIGH IP6K1 HKDC1 MRNIP SRGN VCP CIAO1 TOMM5 TESK1 SNAPC2
RBM19 MYC HMGXB3 BEST1 YTHDF1 CAPN15 GNA12 TFPT AURKAIP1 NSUN5 EMILIN2 TWNK PLIN3 DDRGK1 NSFL1C ZNF207 C6orf89 CHRNA9 SMG7 RHBDD3 CCL26 ZMAT5 PSMB4 HRNR ZNF707
EHD1 ZNF782 SOD1 B4GALT3 TUBA1C COQ8A TFIP11 CREB3L4 DMWD TIMM13 ATG101 SOD2 CBX6 SELENOK RPS19BP1 CSF2 UBE2M PSMD13 AGTRAP TSSC4 THOC5 PSMB5 SOWAHC REEP5 PPIF
POLR1D TNPO1 TOM1 PSMD3 ARRDC4 ZNHIT2 PPAN-P2RY11 MRPL52 FKBPL IL11 RNF181 DMBT1 GTF2H2C IER2 EXTL3 GADD45GIP1 PSMA7 SMIM13 UFM1 SYNJ2 ATP6V1F TCTA PTX3 KTI12 NOP2
LRWD1 DVL1 INO80B SAV1 CDC42EP1 GPX3 POMP C11orf68 DAGLB SMURF1 RABEPK SURF4 TEX264 SLC10A3 PRH1 TMSB10 PTGES SPNS1 RNF25 ESRRA ARFGAP1 NOSIP SNX21 TMEM41A NQO2
NCOA3 SCO2 KLF16 PLEKHM1 CCL20 ROM1 JMJD4 DISP3 AKR1C3 ZNF394 RNF4 RRP12 RAB35 PPP6R1 TLE3 KLHL21 SDHAF1 NEFH SERINC3 GET3 BCAN AGO2 ABL2 NNMT KISS1
JOSD1 DOK4 DGKG UBL4A C1orf216 WBP2 DUSP7 TOMM40 ATP2C1 THEM4 DUSP2 ORMDL3 CCDC86 SYS1 SLC39A3 THAP7 GULP1 RNF114 PEX14 XAGE5 EIF5A2 CLPP LURAP1L TMEM115 SLC20A1
FAM185A SCAND1 SMIM12 TYRO3 ZNF526 METAP1 SYP NR4A1 PES1 GMNN NAV3 UBE2K AK2 MRPS2 GNGT2 PDCD11 DHRS3 GATAD2A RHBDD2 CANT1 SRPRB ISG20 RRP1B PELP1 TACO1
EIF5 NKIRAS2 PSMD8 MRPS26 DDX56 MEN1 SACK1H FLCN KLF3 BCL6 GHITM DDA1 SEC61A1 RNF216 TRAF1 RNF121 DNTTIP1 BLCAP GSK3A TRMT2A IRGM TSC22D4 HDAC9 SHISA4 BAZ2A
NFKBIE MYDGF ZFAND3 NPLOC4 PI4KB STK40 BLOC1S3 TNFSF9 ZNF622 LRRC59 IL6R JAGN1 ESM1 GPATCH3 NRBP1 RELT NELFA CUL4A PTRH2

Decreased expression (765):
TPM1, TMSB4X, MAGED1, DTYMK, KRT75, CENPM, PHPT1, STMN1, SCD, PCLAF, LAMTOR4, DHRS2, PCLO, EDN2, S100A2, TK1, TNNI3, COX8A, PDXK, KRT17, LMBR1, PDLIM1, DMKN, GSDMD, RBP1,
CNN3, GPX1, FDFT1, UBB, HAPLN1, RPS3, LOXL1, AP1M2, TYMS, SH3D19, SLC12A7, HSPB1, DHCR7, HNRNPD, ARF5, IMPDH2, SIVA1, GPC1, PDZD2, ESYT1, MCM7, CDKN3, RBM3, RPL34, FSTL1,
SPARC, ANXA2, GAMT, PTOV1, DDB2, RPS27L, CLPTM1L, TBCD, GSN, CDK4, AKR7A2, NDUFS7, TAGLN, GLIPR2, BABAM2, COMMD4, NDUFV1, LOXL4, RPL22L1, HCFC1R1, SDF2L1, TFDP1, CXCL14, MMP24, CYFIP2,
PLCXD1, GABARAP, GNAS, FADS2, MCM6, GNB1, TMSB15B, TMEM98, RPLP0, PNKP, ALOX5, THY1, DUT, PGK1, RAB26, BEX3, MXD3, ECHS1, BIRC5, LSM7, DBI, SYTL1, NT5DC2, CYB5A, ANXA6,
PTMA, RPL7A, GAS6, SNRPA, HNRNPC, FDXR, CCNI, HNRNPA1, CLTA, MDK, MYL6, MTHFD1, MFAP2, MAP2K2, NF2, KTN1, ST13, MSMO1, TNNT2, GSTK1, CD9, VPS72, VIM, MYBL2, PFKL,
QPRT, MCM5, FIBP, RPL23, EEF1A2, RNF187, DIPK1B, TGM2, DCTN3, SMIM29, HMGN3, NME4, CALM2, LGALS1, TXNRD2, OST4, ETHE1, LRRN1, COL16A1, SLC25A3, STUB1, PLPP4, B4GALNT4, PI4KA, SELENOH,
STK25, PDPN, OLFML3, SLC25A1, RPL13A, CRYAB, ECI1, SNRPG, RPS28, NXN, SOX4, PAFAH1B3, FHL2, RAB15, GINS2, FXYD6-FXYD2, ARL3, TSPO, PTPRF, FOXO6, KRT80, NPC2, ATP5F1A, ARVCF, NUCKS1,
GP6, RPS4X, SSC4D, DBN1, ACTR1B, COL1A1, GSTM4, RPS7, UQCRQ, COL4A2, MAGED4B, CALR, SOAT2, IDH2, COMTD1, ERG28, NPPB, CALM1, EEF1D, SVBP, APEH, UQCRC1, PXMP2, NPM1, CCDC3,
CARHSP1, NDUFAF8, NONO, FDPS, BEX2, SDC1, DOK7, NEDD8, PCBD1, FAAP20, PLK2, DKK3, POLD1, SLC25A23, ELAVL1, C1orf198, CAPNS1, MCM3, ASS1, HMGB2, DNMT1, SUGCT, TSEN15, S100A10, MOV10,
LAMA5, CAMK1, MYH10, PTRHD1, RPL7, IGFBP5, PARVB, CALM3, GSTZ1, PCBP4, MARCKSL1, SNRPN, ATP5PF, LSM4, MVD, NUDT14, ADGRB2, DYSF, AP2A1, PMM1, PLCD1, THOC6, RPS11, UQCC2, PDIA6,
RPS8, MAB21L4, GPAA1, CD151, PRDX2, ALDH3B1, CDKN2C, NDUFA11, FUOM, TMEM106C, TCEAL2, F2R, FKBP3, CIRBP, FOXS1, CRELD1, PPA1, SLC33A2, LARP6, RPS16, ARHGEF40, PPP1CC, TRAP1, NCAPD2, ARPC1A,
RPL3, CTNNAL1, SLC25A5, TSEN34, KREMEN2, PKIB, MPG, GUK1, NDUFB1, WDR54, MYH9, RHOBTB3, FES, STEAP3, CENPX, AHNAK2, SPTAN1, RPS17, MIMS2, EPS8L2, LRIG1, RPL5, UXT, DHCR24, LMCD1,
WNT11, ACADVL, SERPINB6, LDHA, ACO1, CSE1L, CHCHD2, COMMD6, BMP4, ATP5MC1, PPP1CA, LTBP4, SREBF2, TP73, LHPP, KIF20A, NDN, NAP1L1, STRA6, ENAH, HAUS4, LDLRAD4, SDR39U1, NEK6, MVK,
ACKR3, SEPTIN6, ARPC1B, RNF103-CHMP3, TEDC2, HOXC11, GADD45B, SEMA3B, LYPD1, CUTA, TCF25, RRM2, EIF3L, SSRP1, SRSF9, C22orf39, EPB41L2, LIMS2, ANAPC15, MRPS16, TRIM6-TRIM34, UNC13D, UQCR11, CPSF1, DDX39B,
MYL9, RPS18, CFAP58, PLOD1, TSTD1, GALK1, PEPD, TMEM37, TRAF7, TNS3, SCRN2, BACE2, CNN2, ARL4C, TCP11L1, ATP5PO, SFPQ, SREBF1, C12orf75, UGP2, SRI, GPS1, FAM50A, RPL18, NME3,
TOP2A, OBSL1, SLC75A1, HNRNPDL, EEF1A1, LRPAP1, ILF2, TLE5, AKIP1, WNT6, MAF, DDTL, SHISA9, EVL, HNRNPM, TMEM256, GNG5, TMA7, DNAJC9, TMED4, COX7C, BRK1, TPI1, RASGRP2, DGCR6L,
RPL10A, RGMA, XRCC6, RPS23, FAM20C, KIFC2, RRAS, SCX, MMAB, RPS12, MAGED2, LGALS3BP, CCT7, NFIB, FUCA2, NAT14, KDM1A, INTS1, HNRNPA3, CDC6, ANAPC11, PLCB3, TFRC, HDAC1, PIGQ,
E2F1, GLI2, FEN1, LIMS1, SLC16A2, TP53I3, GRHPR, LMNA, BIRC7, PRKDC, FASN, RABL6, LMNB2, COL8A1, JUND, MRPL33, TRAPPC9, SHC2, SNAPC1, PDLIM2, PLEKHG3, TAGLN2, INTS11, SMDT1, KLK6,
TMEM132A, EDIL3, WDR18, RANBP1, MRC2, PHLDB1, RPL12, POLA2, TPGS2, AP2M1, RPS20, TRIOBP, JMJD7-PLA2G4B, RPL28, CXXC5, CHTF18, CRIP2, POLR2E, ATP5MC2, HDLBP, SUMO2, MOB3B, MEIS3, PPP4C, PHGDH,
NMU, ATP5PB, SGSM3, CCHCR1, NBEAL1, ANXA11, P4HB, APLP1, YWHAQ, PTP4A3, CST3, MCU, ASIC1, PGM1, ERGIC1, RAB32, HSP90B1, PLAC8, RPS9, FRMD5, RPS29, LDHB, HADH, SMCO4, PRDX3,
OPTN, CKB, FGF21, SYNGR1, CD70, RPS3A, DDIT4, CHD4, CCDC24, SMYD2, TAFA5, VEGFB, PCOLCE, TUBB, FBLN1, AURKB, ALDH7A1, NCAPH2, C1orf53, NDUFB2, RFNG, RARRES2, PIF1, SLBP, PPP3CB,
YPEL1, ATP5MC3, PDIA4, NDUFB3, C1QTNF2, MXRA8, REEP2, JTB, ERH, CCDC80, RHOA, CTSC, FLOT1, SNRNP25, PAPSS1, PKP2, METRN, TTYH3, DYNLL1, TXNDC17, LPCAT3, HES6, RTL8C, AMOTL1, KANK2,
GALNT17, HR, AKR1B1, PFKP, MICALL1, FANCI, RFLNB, DYNLT1, WASHC5, CCNL2, RFX2, CPNE1, ZNF90, THYN1, NAXE, AMPH, PAICS, TUBG1, JPT1, PABPC1L, FOXP1, NREP, MPST, PDLIM3, SFXN3,
RHPN1, ITGAE, HLA-B, TMEM45A, FAM114A1, RASA4B, NES, SLC26A6, P3H2, GGTLC2, CDC45, LAGE3, GTF3A, CRABP2, CORO1B, ASAH1, DPYSL4, CCNG1, BMP1, GPC4, PLEKHG4B, UBAC1, BCAT1, POLR1A, MRPL11,
CHRAC1, TP53I11, RPS27A, KPTN, ENO2, SALL2, RTL8A, MAMDC4, TADA3, HOMER3, DHRS4, CS, MAGEA1, DPYSL3, RTN4R, HSPE1, MCAM, TMPRSS4, ZFHX4, ALPK2, CCNDBP1, SKA2, MUSK, CCDC34, UBE2E3,
EPB41L3, SNX17, NRM, KIF23, MSRB2, KDELR2, AACS, EPHB2, FKBP1A, COL13A1, ZNF467, SPACA6, ITM2C, RPL41, CPNE2, PRNP, ITGA7, CAVIN1, MICAL2, MICOS10, LMF2, SLC25A10, PPM1J, TYK2, IMPA2,
TCF7L1, CENPA, TGM1, WNK2, SVIP, MPP7, MMP23B, TUBA3C, USP5, ATOX1, CDC42EP3, EEFSEC, LOC102724560, CDK5RAP3, NACA2, COX7A2, SLC29A4, VPS28, RBMS3, ANAPC16, CDK2AP2, DRC11, MPC1, TRAPPC1, TM7SF2,
MBOAT2, KRT8, NT5C3B, YWHAH, SCARA3, LRRC20, FKBP9, ANTKMT, SIRPA, CMSS1, SRSF3, ZCCHC24, RPL6, APPL2, SUMO4, NINJ1, ESPL1, WNT5B, THOP1, CRELD2, MYRF, OGDHL, IFT52, RPL27, SMPDL3B,
ACTG1, MYL2, DHRS11, C1QTNF12, ROGDI, TMEM106B, SERPING1, ABHD14B, LRR1, CSDC2, SDC2, INPP5J, CTXN1, PGRMC2, ANP32A, MT1E, FCGRT, NECAB3, PRAG1, PGLS, VAC14, RAP2B, ZNF503, COL5A1, MYL12B,
YBX1, CBX3, TMEM160, SPAG5, PPP1R14B, NPDC1, GALNS, ST6GALNAC5, MCMBP, IL32, TENM2, HNRNPLL, LOXL2, TCF19, OSBPL10, SRP9, CLIC3, PTMS, SPATA20, EDARADD, CA12, CKLF, COPS9, ASF1B, DDB1,
FZD2, PPIA, SEPTIN3, MTG1, COPZ2, CKAP2, DHPS, MTCH1, PAQR4, SRPX, PARD6G, MZT2B, ASL, CNDP2, PPP2R1A

Link: https://pubchem.ncbi.nlm.nih.gov/compound/9817686
